Organism: Homo sapiens
Source: Enrichr library Disease Perturbations from GEO
Set type: genes differentially expressed in disease samples or models against controls
Resource: http://www.ncbi.nlm.nih.gov/geo/

Up-regulated or higher (494):
ABHD2 ACER3 ACOT13 ACOX1 ACSL1 ADGRG3 ADM AGO3 AIM2 AKAP10 ALOX5AP ALPL ALYREF ANG ANKRD13A ANKRD22 ANLN ANP32A-IT1 ANXA3 AP5B1 AQP9 ARG1 ARHGEF40 ASAP1-IT1 ASPH
ATOX1 ATP6V0E1 ATP8B4 ATXN1 AURKA B4GALT5 BASP1 BATF2 BCAT1 BCL2A1 BCL6 BMX BST1 BUB1B C1QA C1QB C1QC C3AR1 C3orf62 C8orf88 CA2 CA4 CAPN3 CARD6 CCNA2
CCNB1 CCR1 CCR2 CD14 CD163 CD177 CD274 CD58 CD59 CD63 CDA CDC20 CDKN3 CEACAM1 CEACAM4 CEACAM6 CEACAM8 CEBPA CEBPD CENPA CENPW CEP55 CFLAR CHKB-CPT1B CHST13
CHST15 CKAP4 CKS2 CLEC1B CLEC4D CLEC5A CLIC2 CNIH4 COL6A3 COQ2 COXFA4L3 CPD CPEB4 CR1 CR1L CREB5 CRISP3 CRISPLD2 CSRNP1 CUX1 CXCL1 CXCR1 CYP1B1 CYSTM1 DAAM2
DACH1 DDX60L DEFA4 DENND3 DGAT2 DHRS13 DHRS7B DKFZP667F0711 DLGAP1-AS1 DLGAP5 DMXL2 DNAJC3 DPY19L3 DTL DUSP3 DYSF E2F8 EIF4E3 ELL EME1 EMP1 ERLIN1 ETS2 EZH2 F5
F8 FAM20A FAR2 FBXO6 FCAR FCGR1BP FCGR1CP FCGR2C FCGR3A FEM1C FFAR2 FGD4 FGF13 FHIT FHL2 FKBP5 FKBP9 FLOT1 FLOT2 FLT3 FNDC3B FOLR3 FOS FOSL2 FOXM1
FPR1 FPR2 FRMD4B G0S2 GADD45A GAS7 GBP1 GGH GJB6 GK3 GLT1D1 GM2A GNS GPAT3 GPR84 GPRIN3 GRAMD1A GRB10 GSEC GUSBP15 GYG1 H1-2 H1-6 H2AC17 H2AC19
H2AC7 H2AC8 H2BC12L H2BC21 H2BC4 H2BC5 H2BC6 H2BC7 H2BC8 H2BC9 H4C11 H4C12 H4C3 H4C4 H4C8 HCAR3 HDAC4 HELLS HGF HIP1 HK3 HMMR HMOX1 HP HPSE
HSPA1A HSPA1B HTATSF1P2 HYCC2 HYMAI IER3 IFI44 IFI44L IFRD1 IGF2R IGKV4-1 IL10RB-DT IL18R1 IL18RAP IL1A IL1B IL1R2 IL1RN IL40 INSC IRAG1 IRAK3 ITPR1-DT JPT1 JUNB
KCNE1 KCNE3 KCNJ15 KCTD14 KDM6B KIF11 KIF14 KIF15 KIF1B KIF20A KIF4A KNSTRN KREMEN1 KRT23 LAMP3 LCN2 LHFPL2 LILRA2 LILRA5 LIMK2 LIN7A LINC00537 LINC00597 LINC01000 LINC01002
LINC01093 LINC01094 LINC01270 LINC01347 LMNB1 LOC100128737 LOC100129550 LOC100131015 LOC100131541 LOC100134822 LOC100287529 LOC100288781 LOC100505584 LOC100505608 LOC100505956 LOC100506828 LOC100506979 LOC100507025 LOC100507281 LOC100508342 LOC100509635 LOC100510224 LOC100510692 LOC100510697 LOC114224
LOC145474 LOC441124 LOC643072 LOC645984 LOC646470 LOC731424 LONRF3 LRG1 LRRC70 LRRN1 LTB4R LTF LY96 MAFB MAFF MAFG MAGOH MANSC1 MAP2K6 MAP3K20 MAPK14 MARCKS MCEMP1 MCTP1 MCTP2
METTL9 MGAM MGST1 MKI67 MKNK1 MMP8 MMP9 MMRN1 MPO MRC1 MRPL53 MS4A3 MS4A4A MSRA MSRB1 MT1E MT1F MT1H MT1X MT2A MTARC1 MTF1 MTX1 NABP1 NAIP
NCF4 NEK2 NEXN NFE4 NFIL3 NIBAN1 NLRC4 NLRP12 NPL NPTN-IT1 NQO2 NRDC NRN1 NSUN7 NTNG2 NUMB NUSAP1 OIP5 OLAH OLFM4 ORM1 ORM2 OSCAR PADI4 PAPSS2
PBK PCMTD2 PCNX1 PFKFB3 PGLYRP1 PGS1 PHTF1 PLA2G4A PLBD1 PLCG1-AS1 PLEKHO2 PLGLA PLGLB1 PLP2 PLSCR1 PLXNC1 PPP1R15A PPP1R3B PPP1R3D PRC1 PRKCD PRO0471 PRO1082 PROK2 PROS1
PSTPIP2 PTGS2 PYGL QPCT RAB13 RAB20 RAB31 RAB32 RAB5IF RACGAP1 RARA-AS1 RBPJ RC3H1 REG1B RETN RGL1 RGL4 RNASE1 RNASE2 RNASE2CP RNASE3 RNASE4 RNF24 ROPN1L RPS16P5
RRAGD RRM2 RSPH10B2 S100A12 S100A8 S100A9 S100P SAMSN1 SCO2 SEC24D SELP SEMA4A SERPINB1 SERPINB2 SERPING1 SHCBP1 SHOC1 SIGLEC1 SIGLEC5 SIGLEC9 SIPA1L2 SLA SLC11A1 SLC16A3 SLC16A6
SLC22A15 SLC22A4 SLC26A8 SLC2A14 SLC2A3 SLC35E2A SLC37A3 SLC39A4 SLC49A4 SLC68A1 SLC8A1-AS1 SLPI SNORD89 SOCS3 SOD2 SORT1 SOS1-IT1 SPC25 SRPK1 ST6GALNAC3 SUCNR1 TCEAL9 TCN1 TDRD9 TECPR2
TENT2 TGFB1I1 THBD THBS1 TIMP1 TLE3 TLR2 TLR4 TLR5 TLR8 TM6SF1 TMEM120A TMEM158 TMEM185B TMEM260 TMEM45B TMLHE-AS1 TMT1B TOP2A TP53I3 TPX2 TRIP13 TSHZ3 TSPO TTK
TUBG1 TUFT1 TXN UGCG UHRF1 UPP1 VCAN VIM VMP1 VNN1 VNN3P VSIG4 WDFY3 WSB1 YIPF1 ZCWPW2 ZNF438 ZNF516 ZWINT

Down-regulated or lower (106):
ANKRD20A5P, LOC100507630, CXXC5, KLRB1, NR1D2, SELENBP1, RTN1, DDX3Y, BPGM, KDM5D, CD200, LINC00869, CLC, CTSLP8, KLRD1, NCAPG2, GNLY, HLA-DQA1, ASCC2, IFI27, HS3ST1, PRSS23, TSPAN13, SLAMF7, EIF1AY,
HLA-DPB1, PRSS33, PLEKHN1, TXLNGY, CD160, SRSF6, HAMP, UTS2, SPON2, FLJ12120, TGFBR3, ADGRG1, CPA3, PRF1, GZMH, LRRN3, MS4A1, LGR6, EOMES, NKG7, HBZ, KLRF1, C4BPA, DDX17, IGLV4-60,
SNCA, PGM5P1, DENND11, FCRL1, LOC286087, TMEM176B, OPHN1, CHST2, ANKRD20A3P, EBF1, IL2RB, HLA-DRB3, CMPK2, SLC16A10, GP1BB, IFIT1, CX3CR1, FEZ1, CCR3, AOC1, RPS4Y1, LOC100130458, XIST, XCL2, TKTL1,
CLDND2, GNG8, LOC285812, CTSW, CLIC3, FGFBP2, PTGDR, HLA-DRB4, TMEM176A, CCL4, RBL2, PRKACB, P2RY10, ANKRD20A2P, TNFRSF17, KCNF1, TRARG1, LOC100508797, CCL3, RNF11, LOC100132874, USP9Y, LOC101928893, IGHG2, NRIP1,
FCRLA, RNF182, MLC1, TCL1A, PCDH9, ANKRD36

Set: Septic Shock C0036983 human GSE9692 sample 307
Study: GSE9692
